Organism: Homo sapiens
Source: Enrichr library LINCS L1000 Chem Pert
Set type: genes differentially expressed after treatment with a drug or compound
Resource: https://clue.io/

Up-regulated or higher (136):
- ABCA1 (ATP binding cassette subfamily A member 1)
- ABCA8 (ATP binding cassette subfamily A member 8)
- ACTA1 (actin alpha 1, skeletal muscle)
- ADCY2 (adenylate cyclase 2)
- ADH1B (alcohol dehydrogenase 1B (class I), beta polypeptide)
- AGT (angiotensinogen)
- ANGPTL2 (angiopoietin like 2)
- AQP3 (aquaporin 3 (Gill blood group))
- ASPN (asporin)
- ATP6V1D (ATPase H+ transporting V1 subunit D)
- ATXN1 (ataxin 1)
- BASP1 (brain abundant membrane attached signal protein 1)
- BEX4 (brain expressed X-linked 4)
- CAV1 (caveolin 1)
- CCL21 (C-C motif chemokine ligand 21)
- CCN1 (cellular communication network factor 1)
- CCN2 (cellular communication network factor 2)
- CCNG2 (cyclin G2)
- CD24 (CD24 molecule)
- CD37 (CD37 molecule)
- CD52 (CD52 molecule)
- CD55 (CD55 molecule (Cromer blood group))
- CD9 (CD9 molecule)
- CDH11 (cadherin 11)
- CEACAM5 (CEA cell adhesion molecule 5)
- CEACAM6 (CEA cell adhesion molecule 6)
- CHAC1 (ChaC glutathione specific gamma-glutamylcyclotransferase 1)
- CLDN10 (claudin 10)
- CLDND1 (claudin domain containing 1)
- COBL (cordon-bleu WH2 repeat protein)
- CORO1A (coronin 1A)
- CPA3 (carboxypeptidase A3)
- CPB1 (carboxypeptidase B1)
- CRIP2 (cysteine rich protein 2)
- CRNN (cornulin)
- CST6 (cystatin E/M)
- CXCL14 (C-X-C motif chemokine ligand 14)
- CXCR4 (C-X-C motif chemokine receptor 4)
- CYBA (cytochrome b-245 alpha chain)
- CYFIP2 (cytoplasmic FMR1 interacting protein 2)
- DACH1 (dachshund family transcription factor 1)
- DAPK1 (death associated protein kinase 1)
- DDAH1 (dimethylarginine dimethylaminohydrolase 1)
- DEPTOR (DEP domain containing MTOR interacting protein)
- DTNA (dystrobrevin alpha)
- ELOVL5 (ELOVL fatty acid elongase 5)
- F3 (coagulation factor III, tissue factor)
- FADS1 (fatty acid desaturase 1)
- FBLN5 (fibulin 5)
- FMO2 (flavin containing dimethylaniline monoxygenase 2)
- FOXC1 (forkhead box C1)
- FOXG1 (forkhead box G1)
- G0S2 (G0/G1 switch 2)
- GFPT2 (glutamine--fructose-6-phosphate transaminase 2)
- GJA1 (gap junction protein alpha 1)
- GPM6B (glycoprotein M6B)
- GPRC5A (G protein-coupled receptor class C group 5 member A)
- GPX3 (glutathione peroxidase 3)
- GREM1 (gremlin 1, DAN family BMP antagonist)
- H2BC8 (H2B clustered histone 8)
- HGF (hepatocyte growth factor)
- HOMER3 (homer scaffold protein 3)
- HOPX (HOP homeobox)
- HP (haptoglobin)
- ID4 (inhibitor of DNA binding 4)
- IDS (iduronate 2-sulfatase)
- IGF1R (insulin like growth factor 1 receptor)
- IGHA1 (immunoglobulin heavy constant alpha 1)
- IGHD (immunoglobulin heavy constant delta)
- IGHM (immunoglobulin heavy constant mu)
- IGKV1-5 (immunoglobulin kappa variable 1-5)
- IGLJ3 (immunoglobulin lambda joining 3)
- IGLV3-19 (immunoglobulin lambda variable 3-19)
- ITM2A (integral membrane protein 2A)
- LAMC2 (laminin subunit gamma 2)
- LCN2 (lipocalin 2)
- LPAR1 (lysophosphatidic acid receptor 1)
- LTBP1 (latent transforming growth factor beta binding protein 1)
- LTF (lactotransferrin)
- LXN (latexin)
- MAN1A1 (mannosidase alpha class 1A member 1)
- MAP1A (microtubule associated protein 1A)
- MAP1B (microtubule associated protein 1B)
- MAP7 (microtubule associated protein 7)
- MVP (major vault protein)
- MYH10 (myosin heavy chain 10)
- NEBL (nebulette)
- NME5 (NME/NM23 family member 5)
- NSG1 (neuronal vesicle trafficking associated 1)
- NTS (neurotensin)
- P4HTM (prolyl 4-hydroxylase, transmembrane)
- PAMR1 (peptidase domain containing associated with muscle regeneration 1)
- PBX1 (PBX homeobox 1)
- PBX3 (PBX homeobox 3)
- PCDH9 (protocadherin 9)
- PECR (peroxisomal trans-2-enoyl-CoA reductase)
- PEG10 (paternally expressed 10)
- PHKA1 (phosphorylase kinase regulatory subunit alpha 1)
- PIK3C2B (phosphatidylinositol-4-phosphate 3-kinase catalytic subunit type 2 beta)
- PPP1R3C (protein phosphatase 1 regulatory subunit 3C)
- PTN (pleiotrophin)
- RFTN1 (raftlin, lipid raft linker 1)
- RGS2 (regulator of G protein signaling 2)
- RHOV (ras homolog family member V)
- RND3 (Rho family GTPase 3)
- RPA3 (replication protein A3)
- RRAD (RRAD, Ras related glycolysis inhibitor and calcium channel regulator)
- S100P (S100 calcium binding protein P)
- SCEL (sciellin)
- SCGB1A1 (secretoglobin family 1A member 1)
- SERPINB1 (serpin family B member 1)
- SERPINB2 (serpin family B member 2)
- SERPINB3 (serpin family B member 3)
- SFTPC (surfactant protein C)
- SGCE (sarcoglycan epsilon)
- SLC1A1 (solute carrier family 1 member 1)
- SLPI (secretory leukocyte peptidase inhibitor)
- ST6GALNAC5 (ST6 N-acetylgalactosaminide alpha-2,6-sialyltransferase 5)
- STC1 (stanniocalcin 1)
- SYBU (syntabulin)
- TACSTD2 (tumor associated calcium signal transducer 2)
- TCEAL9 (transcription elongation factor A like 9)
- TCL1A (TCL1 family AKT coactivator A)
- TEX10 (testis expressed 10)
- TFPI2 (tissue factor pathway inhibitor 2)
- TJP2 (tight junction protein 2)
- TMEM158 (transmembrane protein 158)
- TSPAN12 (tetraspanin 12)
- TSPAN7 (tetraspanin 7)
- TSPYL4 (TSPY like 4)
- VAT1 (vesicle amine transport 1)
- VCAN (versican)
- WDR7 (WD repeat domain 7)
- XIST (X inactive specific transcript)
- ZBTB16 (zinc finger and BTB domain containing 16)
- ZSCAN18 (zinc finger and SCAN domain containing 18)

Down-regulated or lower (55):
ADI1, AGRN, AK4, ANPEP, ARG2, AZGP1, BACE2, C2CD5, CCL20, CHI3L1, CXCL10, DKC1, FTH1, GMPR, HLA-DQA1, HOXC10, HOXC6, HSPD1, IGFBP2, ILF3, LIG1, LITAF, LUC7L3, MAGEA12, MAGEA3,
MAGEA6, MECOM, MEOX2, NKX3-1, NRN1, OAT, ODC1, PPIE, PRAME, PRKCA, PSMB8, PTGDS, PTGIS, SCAF11, SEMA3C, SLC7A5, SPATA20, SPR, SQSTM1, SUPV3L1, TARBP1, TFAP2B, TLCD3A, TM9SF3, TNPO1,
TOP2A, TP53, TYMS, VDAC1, ZMYM2

Set: LJP008 A375 24H-belinostat-0.12
